Organism: Mus musculus
Source: Enrichr library RNAseq Automatic GEO Signatures Mouse
Set type: genes differentially expressed between conditions of a GEO RNA-seq study

Up-regulated or higher (250):
Rarres1, Aqp1, P2ry2, Cfh, Shtn1, Tbc1d20, Taldo1, Stab2, Akr1b1, Rpl30, Tmem50b, Sowahb, Zyg11a, Aldh3a2, Sun2, Ech1, Vmac, Lst1, Rps6ka2, Limch1, Hmgb3, Lactb, Galnt1, Wif1, Ppp6r1,
Frzb, Mrgbp, Rps27rt, Cdc42ep3, Clic1, Rhoc, B3galnt1, Rtl4, Aoah, Pla2r1, Fam168b, Spry2, Ace2, Fam76a, Oxr1, Emid1, Pik3cd, Sort1, Phlpp1, Cldn23, Trim7, Trpm3, Znfx1, Ift52, Ptprj,
Trpm6, Add3, Mybphl, Fmo4, Atxn1, Ephb1, Shisa8, Pygb, Mapk8ip1, Mrip-ps, Slc43a2, Rnh1, Cgn, Jade3, Pcyox1, Ormdl3, Ppp1r1a, Gm12816, Gm9625, Plxnb3, Gm12291, Tcta, Rnf144a, Dmrta1, Eif4e3,
Dhx32, H4c9, Zcchc24, Scamp5, Plcd3, Tkt, Fam117a, Slc9a2, Sstr2, Trank1, Il4ra, Cadm1, Ntn4, Cpa3, Itm2b, Ubqln2, Paqr8, Psd4, Tgif2, Amfr, Clta, Pi4kb, Acp7, Otud1, Gm9385,
Prkd1, Cited1, Psme2b, Tapbp, Smyd2, Arid5b, Lrig1, Cp, Lamp1, Angpt1, Snap47, Icam1, Zfp708, Gpm6a, Elmo2, Capn6, Mgmt, Evl, Fgf13, Myl6, Mcf2, Syap1, Trappc3, Gpr108, Enpp2,
Mmd2, Rorc, Maged2, Crim1, Kcng3, Ccsap, Cldn11, Dse, Galnt18, Nrcam, Gm8730, Gsdmd, Get4, Tor3a, Rnf208, Dapk1, Fnbp1, B4galt4, Tmbim6, Basp1, Bin1, Tent5d, Itih6, Tmem117, RP23-202K1.1,
Nbl1, Aldh3b2, Bahd1, Nepn, Vsig1, Miga1, Lrrc1, Myo7b, Ano1, Lrpap1, Corin, Cdk17, Ptpn14, Cobl, Secisbp2l, Nelfe, Hmgcs2, Sod3, Sp5, Gpm6b, Chdh, Uqcc2, Igfbp2, Lgi3, Ttyh1,
Elovl1, Tnf, Mageb18, Mybpc1, Acaa2, Cmtm3, Erp44, Retreg1, Fads3, Aco1, Sptssa, Acot7, Arhgap28, Bbs9, Cabcoco1, Eid1, Kctd2, Upk3b, Aldh1a3, Ildr2, Nub1, Ralbp1, Gatm, Man2a1, Lmo4,
Cracdl, Tmod3, Ano6, Tox, Selenop, Hprt1, Itpa, Pgap6, Rcn1, Ednrb, Tmub2, Ifi27l2a, Entrep1, Tbx22, Pja1, Spef1l, Lsr, Sdhc, Hdc, Nkx3-1, Echdc2, Tspan3, Trf, Rhbdf2, Bmpr1b,
Aldh1a2, Tecta, Ilk, Prdx5, Rhpn1, Lama4, Prss23, Derl1, Col4a5, Rabep2, Exoc3l, Vat1l, Erbb3, Rab3il1, Lbhd2, Chid1, Pde8b, Zbtb47, Cnn2, Sdc1, Tmie, Myo5b, Bche, S100b, Eif3f

Down-regulated or lower (250):
Asxl2, Slc38a3, Gen1, Arglu1, Ccnb1, 4933412A08Rik, Tmcc3, Pgpep1, Gal3st2c, Nudt5, Smim20, Cnga1, Sap18, 4930526A20Rik, Ankrd37, H4c18, Tagln2, Cfap97, Pan3, Zfp607a, Slamf1, Nars2, Zfyve28, Ccnd2, Strbp,
Asic4, Dut, Zfp786, Actr5, Setd2, Dok7, Tamalin, Cenpn, Vps13a, Cltb, Clk4, Pfas, Casp8ap2, Zfp827, P2ry4, Kif4, Cx3cl1, Bmper, Kcnmb4, Alyreffm1, Luc7l, Gm15013, Ciita, Hat1, Spmip4,
Pbdc1, Cenpa, Kazald1, Arhgef4, Cnot2, Kcnj5, Bmpr2, Shank2, Ilf2, Gnrh1, Cep192, Tmem126a, Extl1, Mto1, Cfap74, Slc20a1, Gldn, Gm28557, Zfp599, Lpcat2, 2700049A03Rik, Ticrr, Ttll4, Dis3, Ndc1,
Srsf2, Cradd, Pitpnm3, Fanci, Cip2a, Ska3, Ctsl, Cdk1, Rrh, Wdr12, Fbxo32, Fer1l4, Slc16a3, Nemf, Nop58, Usp33, Zfp267, Trappc2b, Myef2, Rsrc2, Rtn2, Alg8, Gtpbp10, Zbed6, Miox,
Sec61a2, Pla2g4c, Whrn, E2f6, Prr11, Gm11281, Mrap2, Ccdc77, Pdgfa, Ptcd3, BC055324, Orc3, Pidd1, Brca1, Gabre, AI182371, Hmgb1-ps9, Tbc1d8, Masp1, Elf4, Fnbp4, Trim24, Phkg1, Tbx5, Prpf4b,
Slc38a5, BC034090, Harbi1, Gm6397, Sec22b, Gm13608, Nav2, Astn1, Cfap69, Lrrc58, Myo19, Tmem82, Tmem132d, Gm16585, Gfod2, Rad54b, Plekhh1, Mlph, Ythdc1, Eprs1, Aldh1a1, Gm11282, Inha, Kcne1, A730049H05Rik,
Cep135, Alkbh1, Cit, Scn7a, Pak3, Slc13a2, Spag5, Gsta3, Ckap2l, Ptges, Uhrf2, Camk1, Mbtps2, Clk1, Sin3a, Cyb5d2, Sh2b2, Socs2, Shmt1, Slc23a4, Inhba, Ska2, Nup160, Rnf152, Tnnc1,
Zfp105, Trmt10a, Pnmt, Nr1h5, Erfe, Zfhx2, Arhgap26, Nom1, Rnf207, Krt222, Nol8, Psma5, Mical3, Trim62, Trmt13, AK010878, Pgam5, Tpcn1, Prrx2, Rpf2, Orc6, Srrm2, Serpind1, Cep55, Sel1l3,
Top2a, Nup43, Rlf, Nav1, Tcf7, N4bp2l2, Clip1, Cacna1e, Pds5a, Aspm, Mdm4, Ace, Slc35g1, Timm23, Zfp142, Serpina9, Bpifa6, Togaram2, Xylb, Gm14849, Ptch1, Ube2c, Tns1, Capns2, Slc19a2,
Kntc1, H2bc22, Zcchc10, Sltm, Stil, Atad5, Xpo7, Nceh1, Ppih, Rtn4r, Tmed8, Klhdc2, Bend6, Ivns1abp, Slc7a6, RP23-179K7.3, Pspc1, Serinc5, H3c3, Cd22, Atp4a, Eva1c, Dst, Pbk, Tbx20

Gene list: Somatic Inhba Fetal Testes GSE143847 1
Study: GSE143847
